tamoxifen macaca fascicularis; macaca mulatta gpl3535 gse14518 chdir
Homo sapiens, Enrichr library Drug Perturbations from GEO 2014

Study: GSE14518
Set type: genes differentially expressed after treatment with a drug or compound
Resource: http://www.ncbi.nlm.nih.gov/geo/

Up-regulated or higher (354):
LOC707640, MATR3, LOC711303, CDCA7L, KLF3, LOC699276, KDSR, FOS, DELE1, LOC696821, WIF1, LOC712633, RBMS1, CYP1B1, TXNIP, P4HA1, LOC709979, ZC3H11A, LOC713416, NR2F2, NFKBIZ, LOC709080, USP1, RPL9, IRS2,
NDRG2, FHL1, LUC7L3, SLC25A27, TBC1D10C, LOC713574, LOC716593, BCL2L11, LGALS3, HBP1, LOC703934, AGAP3, RPL26, CNTNAP2, HOXA9, LOC693631, LUM, MAMU-DRA, LOC700257, LOC700653, SEMA3C, GAS6, LOC719872, MAN2C1, HNRNPA1,
MAT2B, GPR20, LOC699643, SERINC1, IFT25, GSN, LOC713191, LOC717430, PFDN5, CAMK2D, VIM, ANTXR2, LOC708492, FOXP1, LOC717053, LOC703597, RARRES2, GALNT2, CRBN, ELOA, NUPR1, RAB23, LOC713946, PABPC3, COL5A2,
PNPT1, LOC695815, BTBD3, ABCA8, SERPING1, LOC708665, LOC710034, LOC695340, MXI1, LOC698760, LOC693947, FIBIN, SRSF5, LOC697476, RNPC3, FAM76B, ARRDC3, CCL11, VWF, FXYD6, PBXIP1, JADE1, LOC712820, MAMU-A, FAU,
LOC713454, LOC721522, LOC720673, VGLL4, PHIP, NUMA1, TMEM106B, COMMD6, LOC706883, RICTOR, IL2, NR2F1, DDX47, RPS7, RBM5, TPRG1L, POLE2, GPRASP2, NCR3, LOC710992, TACC1, LOC712934, LOC702847, MAMU-DPA, SQSTM1,
LOC721397, LOC697793, TBX3, CBX7, CLK4, LOC709083, RPL29, LOC711494, NEU1, LOC700629, LOC703174, NEDD8, CTSL, ADH7, MAMU-AG, LOC702053, LOC717439, LOC707117, LOC696417, DUSP1, LOC702875, JMY, PIK3IP1, LOC712238, SELENOM,
PIAS1, CREBRF, LOC697620, RBM17, PID1, CINP, UBA7, BCL6, FGFR1OP2, CHN1, KLF11, LOC714309, RPS9, LOC694075, RGS2, LOC702289, LOC700603, IGFBP3, TBL1XR1, LOC716319, LOC719858, MAMU-DPB, ABTB1, AR, RPS26,
HNRNPH3, RPS21, LOC701504, EEF1D, RPS11, LOC703794, LOC697057, LOC714577, PELI1, LBR, GHITM, S100A6, SRGN, TOMM7, LOC696253, ZMAT1, LOC710784, MEIS2, LOC714125, PLK2, SVIL, GPRASP1, SELENOP, LOC721887, CRA,
RPL17, LOC713986, SAT2, LOC710986, ZNF503, ITFG2, RERE, CLDN1, LOC718722, HNRNPDL, PAN2, LOC719420, RPL35A, YTHDC1, C14H11ORF30, TMEM67, NINJ1, ANKZF1, ZNF395, LOC712599, OGT, LMOD1, LOC717801, ARID4B, LOC704198,
EIF1, OGA, CLPTM1L, LOC705624, TPT1, SEMA4C, LOC701902, RPS5, LOC719076, PRRX1, LOC702871, CCNI, THBS2, RPL27A, C1S, PDGFC, CLK1, LOC704341, TSC22D3, C4H6ORF62, LOC716082, TM2D3, PAPSS2, NEK7, LOC711927,
LOC715171, GABARAP, KAT6A, LOC694967, RPRD1A, DPEP1, H2AZ1, HOMER1, LOC696453, RPS6, CLSPN, LOC708539, CNRIP1, USP22, LOC707266, ACTG1, TOX3, ALCAM, LOC708154, LOC700114, CSPP1, LOC719947, ADAMTS5, NSA2, HNF4G,
PDE5A, FBXO32, DCN, LOC714370, ANXA1, LOC704640, LOC697993, PRPSAP1, SP3, SOX4, LOC721483, LOC717739, C11H12ORF35, LOC713662, MT1E, GATA2, LOC716530, IGBP1, RPL23, POLR1D, LOC708140, CDKN1B, RPLP2, CD200, THSD7A,
LOC702525, CACNB3, RNASE4, LOC712742, LOC712657, PLSCR4, NISCH, XPR1, MGARP, SNRPE, KLHDC2, LOC717170, LOC706548, AGGF1, MBTD1, DNAJC5B, IDH1, RPL7, LOC714398, MT2A, LOC710674, SPATA20, PLS3, LOC704104, FAP,
LOC714083, LONRF1, LOC721120, LOC706982, INHBA, RPL24, ID4, LOC722911, RGS4, LOC699173, RPL15, DCLRE1A, SLC40A1, HERPUD1, LOC706698, LOC694799, LOC703120, GZMA, PHF1, LOC699821, LOC693472, TGFBR3, FOSL2, LOC708786, LOC701889,
LOC100428624, FBLN5, WBP2, LOC708740
